Gene set: Iopamidol
Species: Homo sapiens
Database: Enrichr library LINCS L1000 Chem Pert Consensus Sigs
Set type: genes differentially expressed after treatment with a drug or compound
Resource: https://maayanlab.cloud/sigcom-lincs/#/Download

Up-regulated or higher (246):
TALDO1, CDH18, SYNGR3, UCHL1, SECISBP2L, PLA2G2A, MAGEA1, FUS, GAL, EIF5B, CDH19, CDA, SCNN1A, CYP1A1, CXCL6, SELENBP1, MPP1, SEMA3C, PLAC8, ARPC5L, SLC2A5, USP47, CLCA1, NAT2, FZD5,
EIF1AY, TCF12, ADA, OLR1, ALOX5AP, UGT8, UBQLN2, TFB2M, CRP, TPX2, KIF23, PRKCA, HSP90AA1, SEZ6L2, MCM10, GABARAPL1, SRI, P3H2, TPD52L1, SERPINB2, MT1G, HACD1, KDM5D, C4BPA, SPON1,
MT2A, NCAPH, CALB1, TGM2, LAT2, SH2D2A, NLRP2, RUBCNL, ASS1, NCF2, SLC26A2, CMTM6, CACNA1A, SLC75A1, ELANE, FUCA1, SI, RNF128, FOLR1, CFTR, LBP, DMTF1, FGB, COL6A1, MT1E,
COL9A3, STEAP3, AHCYL2, C1RL, AMOTL2, KRT20, RBM47, TMPRSS3, SFTPB, VSNL1, PRSS21, EPB42, ARL4C, E2F2, NPTXR, SMS, GSPT1, DEFB1, HJURP, TBL1XR1, PPIG, FBLN1, PLK1, UGT2B17, PRAME,
MAGEA3, SLC38A4, GFAP, CRYBG1, NDRG4, RPS6KA1, NRIP3, CENPF, ABCA1, PGAM1, RTN4, NCAPD2, COL4A5, BLNK, ANP32A, CPM, TIMP2, IL32, EPB41L3, TSPYL4, FZD2, SLC35F2, GNAS, SYBU, TTR,
BST2, PPL, TOP2B, APOB, RHOF, ASPM, MMP7, DHRS9, FAM3C, NCBP2, CRH, LEF1, MS4A3, SIDT2, CLDN1, CYP1B1, CHEK1, NDRG2, ID1, NAT1, OTULINL, MEOX2, STMN2, NTS, PTGER4,
PRDX1, CKB, CFHR4, PRKCD, CYP2E1, SLC7A5, CSK, MAGEA4, PPP2R1B, CLSTN1, INA, PSAT1, RPA1, KIF20A, STK26, AURKB, DROSHA, COQ8A, EPHB2, PRSS8, WFDC2, IRF8, GCLC, SPINK1, NIPA2,
MT1H, MT1M, FABP1, GALNT12, AKAP7, LGSN, APLP2, CP, GALNT2, ARHGAP44, EFEMP1, RBM4, PNMA8A, SMC2, IGSF3, BMP2, CUX1, CHRDL1, CACNA1D, GRB14, SLC26A3, ALDH5A1, LDHB, ALOX5, HMG20B,
PLCE1, PHACTR2, IGFBP2, KBTBD11, ACTB, XK, PCLAF, NEFH, GRIA2, CA10, RGN, DNAJC6, TUBB, LEFTY1, RAD51AP1, RNF167, MT1HL1, MT1F, STX1A, TSPAN13, EIF4H, DMD, SNX10, RBKS, FGA,
NELL2, MKI67, ZNF22, MLLT11, CALML4, MAGEA6, HSPB8, CDH10, BORA, C9, KIF11, APOBEC3B, CDIPT, S100B, HSPD1, SLC1A3, TRPM4, PCSK1, IGF2BP3, LAMP3, ASNS

Down-regulated or lower (249):
ABHD6, ACLY, ACTA2, ACTN2, ADD3, ADSL, AKAP12, AKR1B1, AKT3, ALCAM, ALDH3B2, ANGPTL2, ANO1, ANXA1, ANXA6, APOC1, AQP3, ARMCX1, BCL2A1, BEX4, BHLHE41, BTG3, CALML3, CALML5, CAPN3,
CAST, CBLB, CBR3, CCDC92, CCL4, CD163, CD36, CD52, CDC25B, CDC42SE1, CDH11, CDKN1A, CDKN1B, CEBPD, CES3, CHST15, CLEC7A, CLGN, CNIH1, COL10A1, COL1A2, COMMD3, COX7A1, CPVL, CREM,
CRIP1, CRIP2, CRISP3, CRISPLD2, CRK, CSTA, CXCL12, CXCL14, CXCL9, CYCS, DACT1, DAPK1, DDIT4, DHCR24, DHRS2, DIPK1A, DKK3, DLK1, DNAJC1, DPYSL2, DUSP1, DUSP3, DUSP4, DUSP5, DYRK3,
EEF1D, EFNB2, ENPP1, ENY2, EPHA4, EVI2A, EYA1, F13A1, FABP4, FBXL12, FGF13, FGL2, FN1, FST, FUT8, GALNT6, GAS1, GHR, GIMAP6, GJA1, GNAQ, GNG11, GOLPH3L, GPX7, GRB10,
GREM1, GSTM3, HEY1, HLA-C, HLA-DMB, HLA-DPA1, HLA-DPB1, HLA-DQB1, HLA-F, HLA-G, HSPA6, ICAM2, IER5, IFFO1, IGFBP4, IGFBP5, INHBB, ISG20, ISOC1, KCNE4, KCNJ2, KIAA0753, KLF2, KLHDC2, KRT19,
KRT23, KRT5, LAMP5, LGALS3, LPAR6, LXN, LY96, LYRM1, LYZ, MAD1L1, MAFB, MAFF, MARCKS, MB, MDK, MGAM, MLPH, MORC4, MSMO1, MUC5AC, MYBPC1, NANOG, NFKBIB, NID2, NMRK1,
NR3C1, NSG1, OPHN1, PAN2, PCSK6, PDE4DIP, PDGFA, PDGFRL, PDLIM3, PDLIM4, PEG3, PER1, PHLDA1, PIK3IP1, PIP, PIP4K2A, PLAAT4, PLAT, PLIN2, PLK2, PLN, PLXDC1, PLXNC1, POLR1D, PPP1R3C,
PRKCQ, PSMB9, PTX3, PYCARD, RAMP1, RAP2A, RBP1, RCN1, REEP5, RGS1, RGS16, RGS4, RNASE6, ROBO1, RPA3, RRAGD, RTN2, S100P, SCD5, SCGB2A2, SCUBE2, SDC4, SERHL2, SERPINE2, SERPINF1,
SGCB, SHB, SIM2, SKAP2, SLURP1, SMARCA2, SNAI2, SOX2, SOX9, SPARC, SPARCL1, SPRY1, SRGN, STAR, STC1, STX2, STX8, SULF1, TAGLN, TCF21, TFPI, TGFB1I1, THBS1, THBS4, THY1,
TIMM9, TLR5, TMEM176B, TMEM204, TMEM260, TNFAIP3, TNFAIP6, TNFSF4, TOB1, TOMM34, TOX3, TPBG, TRAPPC2L, TRPV2, TSPYL5, TTN, TXNDC15, USO1, VCAM1, VIM, WASHC3, YME1L1, ZBTB18, ZDHHC6
